BRMS1 KD human GSE62359 sample 2935
Homo sapiens, Enrichr library Gene Perturbations from GEO

Study: GSE62359
Set type: genes differentially expressed after knockdown, knockout, mutation or overexpression of the named gene
Resource: http://www.ncbi.nlm.nih.gov/geo/

Up-regulated or higher (318):
ABLIM3, ACTB, ACTN1, ADAMTS1, ADM, ADORA2B, AK2, ALDOA, ANGPTL4, ANXA5, AP2S1, ARF4, ARHGEF2, ATP5F1A, ATP5F1B, ATP5F1EP2, ATP5MG, ATP5PB, ATP5PD, ATP5PF, ATP5PO, ATP6V1B2, ATP6V1D, AURKAIP1, B2M,
BCAR3, BCL2L1, BCYRN1, BEX1, BEX3, BNIP3, BOD1, BRI3, BTF3, CAB39, CALM3, CALU, CAMK2N1, CAMLG, CAP1, CCDC9B, CCN1, CCN2, CCND1, CCNH, CCNI, CCT8, CDC16, CDC20, CDC37,
CDH2, CEBPB, CENPW, CEP19, CLEC2D, CLIC1, COPS8, COX5B, COX6C, COX7A2L, COX7C, CSE1L, CTSB, CXCL1, CXCL2, CXCL8, CYB5R3, CYGB, DARS1, DDIT4, DDOST, DECR1, DKK3, DNAJB11, DPM1,
DPYSL2, DRAP1, DUSP1, DYNLRB1, DYNLT1, EEF1A1, EEF2, EFNB2, EID2B, EIF3E, EIF3F, EIF4A2, EIF5A, ELL2, ELOB, ELOC, EMP1, ENO1, ERAP2, ESD, ETF1, ETS1, F3, FAM216A, FHL2,
FKBP1A, FOXD1, FSTL1, FTH1, FTH1P3, G0S2, GADD45A, GARS1, GGH, GLRX, GLRX5, GLTP, GNAI2, GNAS, GNB1, GPX1, GPX3, GPX4, GPX8, GSTO1, GTF3A, GUK1, H2AZ1, HEXB, HIF1A,
HINT1, HK1, HMGN1, HPCAL1, HSP90AA1, HSP90B1, HSPA8, HTRA1, ID1, IER3, IFITM2, IFITM3, IGF2BP2, IGF2R, IGFBP7, IL1A, IL1B, IL7R, IMPDH2, JUN, KHDRBS3, LAMP1, LDHA, LGALS1, LOC100128288,
LOX, LPXN, MAN1A1, MANF, MAP7D1, MARCKS, MDH1, MIF, MMADHC, MMP1, MOK, MRFAP1, MRGBP, MRPL22, MRPL3, MRPS22, MT1A, MT1E, MT1G, MT1X, MT2A, MTCH1, MYH9, MYL12A, MYL12B,
MYL6, MYL6B, NARS1, NDFIP2, NDRG1, NDUFA2, NDUFB3, NDUFB5, NEDD8, NOP53, NSA2, NT5E, OAZ1, PABPC1, PAM, PCBP1, PCMT1, PEA15, PEAR1, PFN2, PGAM1, PGK1, PGM1, PHGDH, PITX1,
PLIN3, PLOD2, PLSCR3, POLR2H, POMP, PPP1R14B, PPP2CA, PRICKLE1, PSMB1, PSMD2, PTPN1, PTTG1, PTTG3P, PXDN, RAB32, RAB5IF, RAB7A, RAC2, RACK1, RAI14, RARS1, REXO2, RHOA, RIOK3, RNF181,
ROMO1, RPF2, RPL11, RPL15, RPL17, RPL18, RPL21, RPL21P28, RPL23, RPL24, RPL26L1, RPL27, RPL27A, RPL3, RPL30, RPL31, RPL35A, RPL5, RPL9, RPN1, RPS10, RPS14, RPS15, RPS18, RPS20,
RPS25, RPS27A, RPS28, RPS3A, RRAGD, RRP7BP, RTF2, RTTN, RWDD1, SAA1, SAA2, SAE1, SCARB2, SDHB, SELENOW, SERPINB2, SERPINE1, SF3B6, SH2B3, SH3BGRL3, SHISA2, SHMT2, SLC16A3, SLC20A1, SLC75A1,
SLIRP, SNAI2, SNHG32, SNX3, SRGN, STC2, SUCLG1, TAGLN, TBCA, TCEAL3, TCEAL8, TCEAL9, TDP1, TFRC, TGFBI, TIPARP, TM9SF2, TMED9, TMEM126B, TMEM230, TNIP1, TOMM34, TPM2, TPT1, TUBA1B,
TUBB6, TXNIP, UAP1, UBC, UCHL3, UQCRBP1, UQCRQ, UROD, VDAC1, VIM, VKORC1, WDR1, WDR54, XPNPEP3, YBX1, YWHAB, ZMAT3, ZNF674

Down-regulated or lower (282):
AARS1, ABCC3, ABHD17C, ACP1, ACTN4, AGR2, AKR1B1, AKR1B10, AKR1B15, AKR1C2, AKR1C3, AKR1C4, ALDH1A1, ALDH1A3, ALDH3A1, ANXA1, ANXA2, ANXA2P1, ARL2BP, ATP1B1, ATP6AP2, AVPI1, BAMBI, BASP1, BLVRB,
BTG1, BUD31, C19orf33, C1QBP, CA12, CALM2, CAPNS1, CAV1, CCL2, CD24, CDC25B, CDC42EP4, CEACAM6, CEBPD, CFD, CHP1, CIAO2A, CIB1, CKLF, CKS1B, CLDN1, CNIH4, COTL1, COX17, COX4I1,
COX5A, COX6B1, COXFA4, COXFA4L3, CRIP1, CRYZ, CXCL5, CYB5B, CYBA, CYP1B1, CYP24A1, DAZAP2, DBNDD1, DCTPP1, DEDD2, DERA, DHRS3, DKK1, DNAJA1, DNAJC12, DPYSL3, DSTN, ECH1, ECT2, EEF1A2,
EEF1G, EIF2S3, EIF3K, EPCAM, EPDR1, ETFA, EZR, FAM107B, FASN, FBL, FLJ43681, FTL, G6PD, GCNT3, GDF15, GHITM, GJA1, GLA, GNG11, GPI, GPX2, GSTP1, GTF2A2, H2AJ, H3-3A,
H3P6, H4C3, HACD3, HSP90AB1, HSPA1A, HSPB1, IARS2, IGFBP4, IL18, IMP3, ITGB5, JTB, JUND, KPNB1, KRT19, KRT8, KRT81, KYNU, LAGE3, LAPTM4B, LASP1, LCN2, LDHB, LITAF, LTA4H,
MALL, MDH2, MFGE8, MLLT11, MMP7, MORF4L1, MRPL51, MRPS12, MSRB1, MYADM, MYOF, NAXE, NCOA7, NDUFA1, NDUFB11, NDUFS5, NENF, NETO2, NME1, NME1-NME2, NPTN, NQO1, NSMCE4A, NT5C2, NTS,
NUCB1, NUP62, PAFAH1B3, PAPPA, PCBD1, PCNA, PDCD5, PDK4, PEPD, PERP, PFKFB3, PFN1, PGD, PHPT1, PIR, PLAAT3, PLAU, PLS3, POLR2I, PON2, PPA1, PPP2R1A, PRDX1, PRDX3, PRDX4,
PRPF8, PRR13, PRSS23, PRXL2A, PSAP, PSMA4, PSMB10, PSMB3, PSMB6, PTBP3, PTGES3, PTGS2, PTOV1, PTRH2, RAB11A, RABEPK, RBBP7, RDH10, RHPN2, RPL13A, RPL13AP20, RPL13AP3, RPL13AP5, RPL13AP6, RPL19,
RPL19P12, RPL35, RPL38, RPL39, RPL4, RPLP1, RPLP2, RPS11, RPS16, RPS17, RPS19, RPS27L, RPS4X, RPS4Y1, RPS5, RPS6, RPS8, RPS9, RSL24D1, RSPO3, S100A10, S100A3, S100A4, S100A6, SAT1,
SCD, SCG2, SEC11A, SEC61B, SGCE, SHTN1, SLC2A3, SLC7A5, SNAR-A1, SNHG5, SNHG6, SNHG8, SNHG9, SNRPD2, SNRPF, SOD1, SOX2, SPINT2, SPP1, SRSF2, SRXN1, STRA13, SUZ12, TBCB, TCIM,
TESC, TFPI2, TIMP1, TKT, TM4SF1, TM4SF18, TMED3, TMEM147, TMSB4X, TNFRSF21, TNS3, TOMM40, TOMM5, TRAM1, TRNP1, TSEN34, TSKU, TSPAN3, TST, TUBB3, TXN, TXNDC17, TXNRD1, UBB, UCHL1,
UGDH, UQCRFS1, VMP1, VPS35, YBX3, ZFAND5, ZNF428
